Organism: Homo sapiens
Source: Harmonizome dataset Carcinogenome Chemical Perturbation Carcinogenicity Signatures
Set type: small molecule perturbation
Association: gene-small molecule perturbation associations by differential expression of gene following small molecule perturbation
Measurement: gene expression by L1000 assay

Increased expression (37):
GAPDH, FSD1, RPS19, RPL18, RPLP1, RPS29, RPL28, RPL30, RPS13, NOP53, RPS7, RPL9, RPL27A, HMG20A, RPL39, RPS4X, COMMD1, AREL1, RPS15A, RPS27, RPL32, RPL37, RPS3A, RPL4, RPL19,
RPL27, RPLP0, POLE2, RPS23, RPS15, RPL23A, RPS10, SETD5, EEF1A1, RPS18, NCOA6, RPL13A

Decreased expression (11):
- DSG2 (desmoglein 2)
- STUB1 (STIP1 homology and U-box containing protein 1)
- CD44 (CD44 molecule (IN blood group))
- PPIC (peptidylprolyl isomerase C)
- PLK2 (polo like kinase 2)
- SNCA (synuclein alpha)
- ANTKMT (adenine nucleotide translocase lysine methyltransferase)
- TSR3 (TSR3 ribosome maturation factor)
- NME3 (NME/NM23 nucleoside diphosphate kinase 3)
- S100A8 (S100 calcium binding protein A8)
- VSNL1 (visinin like 1)

Gene set: CRCGN015_MCF10A_48H:O13
catechol 98.9 um perturbation at 48 h in MCF10A (Carcinogenome)
